Gene set: Idarubicin (hydrochloride)_HOP62
Species: Homo sapiens
Database: Harmonizome dataset Tahoe Therapeutics Tahoe 100M Perturbation Atlas
Description: Idarubicin (hydrochloride) perturbation in HOP62 cell line (Tahoe Therapeutics)
Set type: drug perturbation
Association: gene-drug perturbation associations by differential expression of gene following drug perturbation
Measurement: gene expression by RNA-seq

Increased expression (100):
- PLOD2 (procollagen-lysine,2-oxoglutarate 5-dioxygenase 2)
- HSP90AB1 (heat shock protein 90 alpha family class B member 1)
- AKAP12 (A-kinase anchoring protein 12)
- HSP90AA1 (heat shock protein 90 alpha family class A member 1)
- ENO1 (enolase 1)
- AXL (AXL receptor tyrosine kinase)
- TRIO (trio Rho guanine nucleotide exchange factor)
- ERRFI1 (ERBB receptor feedback inhibitor 1)
- SMAD3 (SMAD family member 3)
- SIPA1L1 (signal induced proliferation associated 1 like 1)
- ITGA2 (integrin subunit alpha 2)
- GAPDH (glyceraldehyde-3-phosphate dehydrogenase)
- COL5A1 (collagen type V alpha 1 chain)
- GBE1 (1,4-alpha-glucan branching enzyme 1)
- UBC (ubiquitin C)
- HMGA2 (high mobility group AT-hook 2)
- SEPTIN9 (septin 9)
- RUNX1 (RUNX family transcription factor 1)
- CDCP1 (CUB domain containing protein 1)
- PTPRM (protein tyrosine phosphatase receptor type M)
- INHBA (inhibin subunit beta A)
- AHNAK (AHNAK nucleoprotein)
- LAMB3 (laminin subunit beta 3)
- FAM13A (family with sequence similarity 13 member A)
- TXNIP (thioredoxin interacting protein)
- NPM1 (nucleophosmin 1)
- HSPA8 (heat shock protein family A (Hsp70) member 8)
- ASPH (aspartate beta-hydroxylase)
- MAP4K4 (mitogen-activated protein kinase kinase kinase kinase 4)
- BHLHE40 (basic helix-loop-helix family member e40)
- JUN (Jun proto-oncogene, AP-1 transcription factor subunit)
- MLPH (melanophilin)
- ETS1 (ETS proto-oncogene 1, transcription factor)
- MYH9 (myosin heavy chain 9)
- EEF2 (eukaryotic translation elongation factor 2)
- MT2A (metallothionein 2A)
- TM4SF1 (transmembrane 4 L six family member 1)
- PCBP2 (poly(rC) binding protein 2)
- DCBLD2 (discoidin, CUB and LCCL domain containing 2)
- PRKDC (protein kinase, DNA-activated, catalytic subunit)
- FLNA (filamin A)
- RFX8 (regulatory factor X8)
- PHLDA1 (pleckstrin homology like domain family A member 1)
- TAC4 (tachykinin precursor 4)
- EEF1A1 (eukaryotic translation elongation factor 1 alpha 1)
- NUCKS1 (nuclear casein kinase and cyclin dependent kinase substrate 1)
- EMP1 (epithelial membrane protein 1)
- PTK2 (protein tyrosine kinase 2)
- NAP1L1 (nucleosome assembly protein 1 like 1)
- PPP1R15A (protein phosphatase 1 regulatory subunit 15A)
- DTNA (dystrobrevin alpha)
- AFF3 (ALF transcription elongation factor 3)
- DST (dystonin)
- SPTBN1 (spectrin beta, non-erythrocytic 1)
- DOCK5 (dedicator of cytokinesis 5)
- SHB (SH2 domain containing adaptor protein B)
- SYAP1 (synapse associated protein 1)
- RPS27A (ribosomal protein S27a)
- TNS1 (tensin 1)
- TPM3 (tropomyosin 3)
- ABL2 (ABL proto-oncogene 2, non-receptor tyrosine kinase)
- SET (SET nuclear proto-oncogene)
- WWOX (WW domain containing oxidoreductase)
- ZBTB38 (zinc finger and BTB domain containing 38)
- FLNB (filamin B)
- G0S2 (G0/G1 switch 2)
- TNIP1 (TNFAIP3 interacting protein 1)
- PPFIBP1 (PPFIB scaffold protein 1)
- STC1 (stanniocalcin 1)
- SRRM2 (serine/arginine repetitive matrix 2)
- SIPA1L3 (signal induced proliferation associated 1 like 3)
- SYNE2 (spectrin repeat containing nuclear envelope protein 2)
- TIMP1 (TIMP metallopeptidase inhibitor 1)
- HNRNPA1 (heterogeneous nuclear ribonucleoprotein A1)
- PTPN14 (protein tyrosine phosphatase non-receptor type 14)
- ASAP1 (ArfGAP with SH3 domain, ankyrin repeat and PH domain 1)
- MYCBP2 (MYC binding protein 2)
- SMC1A (structural maintenance of chromosomes 1A)
- SEMA7A (semaphorin 7A (JohnMiltonHagen blood group))
- GPRC5A (G protein-coupled receptor class C group 5 member A)
- IMMP2L (inner mitochondrial membrane peptidase subunit 2)
- YBX3 (Y-box binding protein 3)
- ZNF638 (zinc finger protein 638)
- AGAP1 (ArfGAP with GTPase domain, ankyrin repeat and PH domain 1)
- HMGB2 (high mobility group box 2)
- MYO10 (myosin X)
- KDM2A (lysine demethylase 2A)
- BNIP3 (BCL2 interacting protein 3)
- NFE2L1 (NFE2 like bZIP transcription factor 1)
- TXNRD1 (thioredoxin reductase 1)
- KDM5C (lysine demethylase 5C)
- SFPQ (splicing factor proline and glutamine rich)
- TPI1 (triosephosphate isomerase 1)
- NCOR2 (nuclear receptor corepressor 2)
- MKI67 (marker of proliferation Ki-67)
- EZR (ezrin)
- SMYD3 (SET and MYND domain containing 3)
- RPL4 (ribosomal protein L4)
- TBC1D5 (TBC1 domain family member 5)
- DDIT4 (DNA damage inducible transcript 4)

Decreased expression (100):
VIM, FN1, IGF2, VCL, CDH13, TMSB10, ACTG1, RPL35A, SERPINE1, CXCL8, FTL, SPARC, GLIS3, POLR2A, SEC31A, IGFBP3, SBF2, INTS6, P4HB, HSP90B1, RPLP1, FNDC3B, RABGEF1, CALM1, GNB1,
HSPA5, EXT1, GFPT1, MYL12A, APBB2, PDLIM5, FBXO11, TNNC1, TPM4, LGALS1, TENM2, PGK1, TPT1, RAB2A, MORF4L2, LRRC23, RASSF8, CALD1, TMEM165, SLIT2, VASP, ANKUB1, HM13, NECTIN2, F3,
PTPN12, OSMR, PDIA3, ARIH1, ENO2, S100A10, COPB2, MAP1LC3B, RPL34, KDM5B, RAP1B, ARPC2, PCNX4, GNAS, CLIC4, LCORL, RAB31, SEC24D, NABP1, SCLT1, RPS13, SMURF2, COPA, IGFBP4, RPS24,
PTMA, TBCA, ITGB1, SPRED2, RBMS3, SEPTIN2, RPL37A, RPS19, ZSWIM6, BRIP1, SCD, UBE2E2, RPS29, PFKFB4, RAB1A, P4HA2, FERMT2, NLK, PIK3C2A, SEC23A, MKLN1, HERC4, LMAN1, ERO1A, RPLP2
